# MAP4K4 knockdown 96h HEPG2

Organism: Homo sapiens
Source: Enrichr library L1000 Kinase and GPCR Perturbations
Set type: genes differentially expressed after knockdown, knockout, mutation or overexpression of the named gene
Resource: https://clue.io/

Up-regulated or higher (300):
ABHD8, ACKR2, ACKR5, ADAMTS6, ADCYAP1R1, AGFG2, AKIRIN2-AS1, ALX4, ANKRD26, ANKRD36BP2, ANKS1B, APC2, APPL1, ARHGDIG, ASCL2, ASCL3, ASMTL-AS1, ATG12, ATRNL1, ATXN3L, AVPR1A, BFSP1, BFSP2, BLTP1, BMP3,
BTN2A3P, C22orf31, C5AR2, CACNA1E, CADM3, CAPN10, CATR1, CBFA2T2, CCAR2, CCDC144A, CD28, CDH7, CDH9, CDKL2, CEP250, CFAP410, CFAP74, CHRNB4, CLN8, CNTN5, CNTN6, CPLANE2, CRHR2, CRYBB2, CRYGA,
CYLC1, CYP2A7P1, DCAF4, DDR1-DT, DELEC1, DGKE, DHRS12, DKFZP434C153, DLGAP1, DOCK6, DPYSL4, DRD3, DTNB, EFNA2, EFR3B, ELAC1, EPHB2, ERMAP, ESRRB, FAABTP, FAM186A, FAM20B, FANCF, FARP2, FEZF2,
FGF8, FLJ11292, FLJ21369, FMO6P, FOXB1, FOXD2, FOXL1, FOXN3-AS2, FSCN2, GABRB2, GABRQ, GADD45GIP1, GALR2, GAS8-AS1, GCGR, GCM1, GDNF, GML, GOSR2, GPR173, GPR50, GRIP1, GRM1, GRM7, GSC2,
GSN-AS1, GSTT4, GTPBP10, GUCA1A, GUCY1A2, H4C13, H6PD, HCRT, HCRTR1, HES2, HLCS, HTR3B, IFNA10, IFT22, IFT54, IL17A, IL21, IL4, IMPG1, INSRR, IRGC, KALRN, KCNB2, KCNC3, KCND1,
KCNIP1, KCNJ13, KDM8, KIF25, KIF25-AS1, KIR3DX1, KLHL35, KLK15, KNL1, L3MBTL1, LARGE1, LGALS13, LIN7B, LINC00115, LINC03124, LIPE, LMX1B, LOC100130331, LOC100130741, LOC100131825, LOC100287483, LOC100505960, LOC100506571, LOC145678, LOC400084,
LOC441204, LOC646934, LOC647070, LPAL2, LRIT1, LRRC3, LRRC37BP1, LY6G6E, LZTS1, MADCAM1, MAGEB3, MBD5, MC3R, MCF2L2, MIP, MTMR7, MTMR8, MTNR1A, MTRF1L, MUSK, MYEF2, N4BP2L1, NCR2, NENF, NFKB2,
NMBR, NPBWR2, NR2E1, NR6A1, NTN3, OPRM1, OR1E1, OR2B2, OR2H2, OR7C1, OR7E156P, OR7E19P, OR7E24, OTOF, OXCT1, PAPPA2, PARP11, PCDHA5, PCDHA6, PCDHB6, PCDHGA8, PCDHGB6, PDIA2, PDX1, PHAF1,
PHF14, PHF24, PHLPP2, PIWIL1, PKNOX1, PLA2R1, PMS2P2, POFUT1, PPARD, PPEF2, PPIAL4A, PRKN, PRMT8, PSG1, PSG4, PSG7, PTGS2, RAB33B, RAB40A, RAB40AL, RAD51D, RARS2, RAVER2, RBMXL2, RDH8,
REEP2, RFX3, RGS12, RIPPLY3, RNF17, RNF6, ROM1, RPA4, RPL10, RPL10A, RPL12, RPS2P45, RRAGB, SCAMP1, SCN10A, SCN8A, SEC22A, SEMA3D, SH2D3C, SH3GL3, SIK2, SIM1, SIX5, SKIC3, SLC14A2,
SLC25A30, SLC5A4, SLC8A1, SNAPC3, SOX14, SPAM1, SPICE1, STAP2, STX2, SYNGR4, SYT5, TACR1, TAS2R8, TBC1D2B, TBR1, TCL6, TCP11L1, TEX13A, TEX28, TMOD2, TNNI3K, TRIM46, TRIM48, TTTY2, UNC5C,
VENTXP1, VHL, VPS41, WNT1, WNT2B, XCR1, ZBTB3, ZFP2, ZFP64, ZFR2, ZNF14, ZNF174, ZNF205-AS1, ZNF235, ZNF236, ZNF337, ZNF41, ZNF549, ZNF576, ZNF614, ZNF749, ZNF75D, ZNF79, ZNF8, ZNF813

Down-regulated or lower (300):
RPL23A SRRT DNAJC8 RPS10 LRRC23 SMARCC1 IPO8 NOX5 KRI1 VPS53 MEF2D RPS23 HFE IGH MIA2 MTHFR DNAH2 LINC00652 TEX261 AMBN CNOT9 MDM2 TIMP1 ATG16L1 KCNJ14
SARS2 AKAP6 MXD1 PRKACG BAZ2A ARF3 TFAP4 SLC35F6 SAA3P PCDHGB5 ALG3 LTB4R NUP188 PDPR DENND6B LRRC75B RAPSN IQCC CENPO TARBP2 PSMB2 BRF1 DYRK1A RPLP1 ESR1
SLC7A5 CDH15 AKT2 SENP3 MTF2 PSMC1 GJC2 JPH2 MGAT5 NOP56 CYTH4 RPL30 RNF167 DKKL1 TPT1 KRT8 H2AP GDF15 KMT2D ATP6V1D EWSR1 GPR31 A4GNT AQR MAPK14
OCLM LPCAT3 TTC4 LLPH PRKAA2 IFNA21 LYPLA2P1 ACOT9 LFNG TCOF1 PSMB5 AAAS FGF23 PCDHGA9 GPX5 ARPIN RPL41 ST3GAL2 TBL1Y MTF1 ERH RPL39 TRD PLA2G10 RPL7A
HNRNPU SGPL1 PAFAH2 FUS RPL32 PPM1G MAP3K14 EYA3 TNK1 OR5I1 VIPR2 C13ORF41 NOS1 SEMA7A CCDC134 NPHP4 EGR4 RRP1B LMAN2 LOC730227 GJA9 PADI4 B4GALT1 SLC4A5 RPS18
RPS13 SAFB DNAJC15 UGGT1 TEDAR MSX2 HLA-DRB6 CHRM5 SNRNP200 HTR6 SPMAP2 CRHR1 MCM3AP ARMC7 HNRNPUL2 RPS24 AGO1 DLX4 DHX16 SMU1 SEMA6B LOC729164 NXPH3 BRD7P3 H2BC15
WDFY3 ZKSCAN8 CLSPN IK POLDIP3 DCAF16 FGF16 RNF216 ZMAT5 ASIC4 DDX28 RECQL5 MAU2 TXN2 SFPQ EHMT2 CBL OXCT2 IPPK ATG10 CLDN9 DUX1 DNASE1L2 CPNE7 CCT4
EEF1A1 TUSC2 GIPR CCT8 GRIK3 KRT19P2 ZFYVE9 LMNA PUS7L MAP2K7 C3orf36 GPATCH4 SPTBN4 CCDC33 PPM1A DHX9 SRCAP KSR1 SMIM2 COA7 TAF1 PLCH1 LOC100507424 SON SLC39A2
CYP7B1 RPS6 ZNF335 GTF3C2 NOP14-AS1 CDK5RAP1 RMND5B XRCC6 RIN1 ATP1B4 DKFZP547G183 CCIN DLG4 MAGOH2P USP29 DCAF1 AKAP8 ATF6B DDX23 GPR39 POLG IL23A IL19 IDH1 ZNF609
KIAA0509 LOC100506469 EEF1G MAP4K4 DR1 KCNC4 GP6 MTNR1B FBXW7 CHRNE CCDC85B CGGBP1 COQ8B FRMD8 PRPF31 TMF1 JMJD7 CASP2 POU3F4 GUCA1B MRPL20 MED20 NOS1AP ZSCAN12 YIF1B
MYL4 CCDC71 PGAP2 LNPEP SYNJ2 MYLK3 FOXN2 GMEB1 KRTAP5-9 TARDBP KRT83 PBX2 IKZF2 EIF5B KPLCE ATXN8OS LDB3 CSF2 SBNO1 PWAR5 FNDC8 CASC3 ARMCX4 LOC441601 LOC79999
RARG YY1 RARA RNF40 EDC3 PCNA TOP3A STK4 KCNA10 CRACDL VAV1 SRF CCDC82 KRTAP5-8 ATF7 RASGRF1 APOL5 ACVR1B GPR75 COA1 ABCD4 PPIA EIF2B5 ALX3 PAGR1
